Gene list: CPC010 HT29 6H-BRD-K85853281-10.0
Species: Homo sapiens
Database: Enrichr library LINCS L1000 Chem Pert
Set type: genes differentially expressed after treatment with a drug or compound
Resource: https://clue.io/

Up-regulated or higher (52):
- H3-3B (H3.3 histone B)
- APOC4 (apolipoprotein C4)
- TRIB1 (tribbles pseudokinase 1)
- CDK10 (cyclin dependent kinase 10)
- ANXA2P1 (annexin A2 pseudogene 1)
- DICER1 (dicer 1, ribonuclease III)
- ST3GAL5 (ST3 beta-galactoside alpha-2,3-sialyltransferase 5)
- AAK1 (AP2 associated kinase 1)
- CNOT8 (CCR4-NOT transcription complex subunit 8)
- ADCY9 (adenylate cyclase 9)
- CAPN9 (calpain 9)
- CPA4 (carboxypeptidase A4)
- AGER (advanced glycosylation end-product specific receptor)
- YME1L1 (YME1 like 1 ATPase)
- KDSR (3-ketodihydrosphingosine reductase)
- AGPAT1 (1-acylglycerol-3-phosphate O-acyltransferase 1)
- LILRB3 (leukocyte immunoglobulin like receptor B3)
- COLEC11 (collectin subfamily member 11)
- ADRB2 (adrenoceptor beta 2)
- ARMC8 (armadillo repeat containing 8)
- AGRN (agrin)
- ABO (ABO, alpha 1-3-N-acetylgalactosaminyltransferase and alpha 1-3-galactosyltransferase)
- DOCK6 (dedicator of cytokinesis 6)
- CCL4 (C-C motif chemokine ligand 4)
- NR4A3 (nuclear receptor subfamily 4 group A member 3)
- TGM2 (transglutaminase 2)
- CBLB (Cbl proto-oncogene B)
- CASQ2 (calsequestrin 2)
- NFE2L2 (NFE2 like bZIP transcription factor 2)
- ASRGL1 (asparaginase and isoaspartyl peptidase 1)
- PPP2R5D (protein phosphatase 2 regulatory subunit B'delta)
- AP2B1 (adaptor related protein complex 2 subunit beta 1)
- EXOSC7 (exosome component 7)
- TGFBR2 (transforming growth factor beta receptor 2)
- ARFGEF1 (ARF guanine nucleotide exchange factor 1)
- NDUFS6 (NADH:ubiquinone oxidoreductase subunit S6)
- CAMK2B (calcium/calmodulin dependent protein kinase II beta)
- BBIP1 (BBSome interacting protein 1)
- CDYL (chromodomain Y like)
- ATXN2L (ataxin 2 like)
- DMD (dystrophin)
- DPT (dermatopontin)
- CCND2 (cyclin D2)
- IFI44L (interferon induced protein 44 like)
- RIPOR1 (RHO family interacting cell polarization regulator 1)
- CPNE6 (copine 6)
- ECEL1 (endothelin converting enzyme like 1)
- ZDHHC6 (zDHHC palmitoyltransferase 6)
- ARHGAP11A (Rho GTPase activating protein 11A)
- CALM3 (calmodulin 3)
- KCNQ1 (potassium voltage-gated channel subfamily Q member 1)
- IL22RA1 (interleukin 22 receptor subunit alpha 1)

Down-regulated or lower (131):
- CCN2 (cellular communication network factor 2)
- APEH (acylaminoacyl-peptide hydrolase)
- AICDA (activation induced cytidine deaminase)
- PSMD2 (proteasome 26S subunit ubiquitin receptor, non-ATPase 2)
- CASP10 (caspase 10)
- COL9A1 (collagen type IX alpha 1 chain)
- PPP1R17 (protein phosphatase 1 regulatory subunit 17)
- NMT1 (N-myristoyltransferase 1)
- CARMIL1 (capping protein regulator and myosin 1 linker 1)
- COIL (coilin)
- FUT3 (fucosyltransferase 3 (Lewis blood group))
- LIPA (lipase A, lysosomal acid type)
- CCKAR (cholecystokinin A receptor)
- DYRK1B (dual specificity tyrosine phosphorylation regulated kinase 1B)
- TMCO1 (transmembrane and coiled-coil domains 1)
- REG1CP (regenerating family member 1 gamma, pseudogene)
- SMNDC1 (survival motor neuron domain containing 1)
- CTF1 (cardiotrophin 1)
- BUB1 (BUB1 mitotic checkpoint serine/threonine kinase)
- AASS (aminoadipate-semialdehyde synthase)
- DLGAP2 (DLG associated protein 2)
- DNAJA3 (DnaJ heat shock protein family (Hsp40) member A3)
- ABCF1 (ATP binding cassette subfamily F member 1)
- PPAT (phosphoribosyl pyrophosphate amidotransferase)
- FAM149B1 (family with sequence similarity 149 member B1)
- NPR1 (natriuretic peptide receptor 1)
- CYP27B1 (cytochrome P450 family 27 subfamily B member 1)
- CYP3A43 (cytochrome P450 family 3 subfamily A member 43)
- CASP3 (caspase 3)
- DEFB1 (defensin beta 1)
- BHLHE40 (basic helix-loop-helix family member e40)
- ARID3B (AT-rich interaction domain 3B)
- ANK1 (ankyrin 1)
- GJB1 (gap junction protein beta 1)
- HDAC6 (histone deacetylase 6)
- UTP25 (UTP25 small subunit processome component)
- CHIC2 (cysteine rich hydrophobic domain 2)
- CUL4B (cullin 4B)
- STAT3 (signal transducer and activator of transcription 3)
- HAVCR1 (hepatitis A virus cellular receptor 1)
- SKIC2 (SKI2 subunit of superkiller complex)
- ARID5B (AT-rich interaction domain 5B)
- GOSR1 (golgi SNAP receptor complex member 1)
- KIF14 (kinesin family member 14)
- PSMD10 (proteasome 26S subunit, non-ATPase 10)
- STAT5B (signal transducer and activator of transcription 5B)
- GATA1 (GATA binding protein 1)
- CASKIN2 (CASK interacting protein 2)
- CTRL (chymotrypsin like)
- AURKA (aurora kinase A)
- RECK (reversion inducing cysteine rich protein with kazal motifs)
- ARHGAP25 (Rho GTPase activating protein 25)
- JMJD6 (jumonji domain containing 6, arginine demethylase and lysine hydroxylase)
- JPT2 (Jupiter microtubule associated homolog 2)
- REEP5 (receptor accessory protein 5)
- ADAMTS7 (ADAM metallopeptidase with thrombospondin type 1 motif 7)
- COL9A2 (collagen type IX alpha 2 chain)
- KIF18B (kinesin family member 18B)
- PLCB3 (phospholipase C beta 3)
- HSD17B11 (hydroxysteroid 17-beta dehydrogenase 11)
- RAC2 (Rac family small GTPase 2)
- SLC19A4P (solute carrier family 19 member 4, pseudogene)
- PLSCR3 (phospholipid scramblase 3)
- CREBBP (CREB binding lysine acetyltransferase)
- EGFR (epidermal growth factor receptor)
- FKBP4 (FKBP prolyl isomerase 4)
- GM2A (ganglioside GM2 activator)
- GRB10 (growth factor receptor bound protein 10)
- COL10A1 (collagen type X alpha 1 chain)
- CLINT1 (clathrin interactor 1)
- HROB (homologous recombination factor with OB-fold)
- KAT6A (lysine acetyltransferase 6A)
- SORBS3 (sorbin and SH3 domain containing 3)
- FDFT1 (farnesyl-diphosphate farnesyltransferase 1)
- BRF2 (BRF2 general transcription factor IIIB subunit)
- ABCA6 (ATP binding cassette subfamily A member 6)
- CA4 (carbonic anhydrase 4)
- AMDHD2 (amidohydrolase domain containing 2)
- ATXN7L1 (ataxin 7 like 1)
- HNRNPH2 (heterogeneous nuclear ribonucleoprotein H2)
- CALU (calumenin)
- SH3BP5 (SH3 domain binding protein 5)
- ICAM3 (intercellular adhesion molecule 3)
- LRRC15 (leucine rich repeat containing 15)
- CSTF2T (cleavage stimulation factor subunit 2 tau variant)
- CIAO3 (cytosolic iron-sulfur assembly component 3)
- CCDC30 (coiled-coil domain containing 30)
- DTNA (dystrobrevin alpha)
- NUS1P3 (NUS1 pseudogene 3)
- CYLD (CYLD lysine 63 deubiquitinase)
- CCR2 (C-C motif chemokine receptor 2)
- KLHL21 (kelch like family member 21)
- DICER1 (dicer 1, ribonuclease III)
- USP14 (ubiquitin specific peptidase 14)
- PSPH (phosphoserine phosphatase)
- ENTREP3 (endosomal transmembrane epsin interactor 3)
- GRIK1 (glutamate ionotropic receptor kainate type subunit 1)
- LY75 (lymphocyte antigen 75)
- GPC4 (glypican 4)
- ANGPTL2 (angiopoietin like 2)
- FTCD (formimidoyltransferase cyclodeaminase)
- NNT (nicotinamide nucleotide transhydrogenase)
- ARHGAP28 (Rho GTPase activating protein 28)
- ARL4D (ARF like GTPase 4D)
- HDGFL3 (HDGF like 3)
- EDNRB (endothelin receptor type B)
- ADD3 (adducin 3)
- ABCA5 (ATP binding cassette subfamily A member 5)
- ZNF586 (zinc finger protein 586)
- DDA1 (DET1 and DDB1 associated 1)
- JADE2 (jade family PHD finger 2)
- GOLGA2 (golgin A2)
- AK2 (adenylate kinase 2)
- CPEB3 (cytoplasmic polyadenylation element binding protein 3)
- ITPR1 (inositol 1,4,5-trisphosphate receptor type 1)
- HFE (homeostatic iron regulator)
- ABCC8 (ATP binding cassette subfamily C member 8)
- L1CAM (L1 cell adhesion molecule)
- HBB (hemoglobin subunit beta)
- HEMK1 (HemK methyltransferase 1, mitochondrial release factors N(5)-glutamine)
- DHTKD1 (dehydrogenase E1 and transketolase domain containing 1)
- ELAC1 (elaC ribonuclease Z 1)
- TASOR2 (transcription activation suppressor family member 2)
- FOXC2 (forkhead box C2)
- LPGAT1 (lysophosphatidylglycerol acyltransferase 1)
- TP53BP1 (tumor protein p53 binding protein 1)
- KLF9 (KLF transcription factor 9)
- DAP (death associated protein)
- EED (embryonic ectoderm development)
- BCR (BCR activator of RhoGEF and GTPase)
- ICAM1 (intercellular adhesion molecule 1)
